Gene list: MAP4K3 knockdown 96h A549
Species: Homo sapiens
Database: Enrichr library L1000 Kinase and GPCR Perturbations
Set type: genes differentially expressed after knockdown, knockout, mutation or overexpression of the named gene
Resource: https://clue.io/

Up-regulated or higher (300):
NOX3, PSORS1C1, PKD2L2, MAP1A, MAGEB4, AAK1, MIA2, CT55, LOC100507164, KDM8, OR2J2, DNAJC28, TBC1D22A, ZNF484, XIAP, H1-1, ZNF749, CRYBG2, ICAM1, SIGLEC1, KCNH6, ITSN1, PRKAR1B, CDX4, PVT1,
ARHGEF12, PCDH11X, FUT9, KCNJ14, PRKACG, OR3A2, EXOSC1, DPP3, DELEC1, KRTAP9-9, CAT, SMG7-AS1, PRDM13, MYCNOS, ADCY10, PTPRT, DLGAP2, GRM1, TRMT9B, CMKLR1, PHF24, KIAA0408, HS3ST3B1, KCNV1, TAF13,
DOCK5, PRAMEF10, SEMA3D, FAM224A, IQCK, DVL3, GABRG3, EXOC7, RHBDL1, CRB1, MROH9, NOL10, NIPAL3, GARNL3, CEP104, PDX1, CHRNB4, SCN2B, ASB1, ULK4, TSSK2, PRKN, ERBB3, SLC49A3, DLGAP1,
SERPINA3, GPR135, SH2D3C, SOX1, PPIAL4A, PLEKHH3, LOC157562, TBR1, GLP1R, ZNF613, LRTM1, GRIK4, ZNF221, CDR1, LINC00588, PDZD7, AFAP1, FAM186A, KALRN, LRRN2, SPATA1, WNT8B, NHERF2, GNAO1, ABCD2,
GDNF, ZNF460, SCN10A, CFAP74, LARGE1, SLC25A30, MED25, GNAT3, TMOD2, LATS1, SPIDR, TMEM238L, MSI1, DELE1, AVPR2, LOC100287483, AKAP4, PCDHA2, OR3A1, ZNF208, DNAH2, AMELX, RAB3GAP2, THPO, NR5A1,
MAPK11, SPATA31C2, HEXA-AS1, SPIN2A, DST, SUPT7L, CFAP46, RARB, TRBV10-2, MED31, STAM2, GRM7, PSG11, HNF4A, SOX30, RPL37, WRNIP1, SIGLEC8, MLLT1, CRACDL, CNKSR2, TBX1, ATXN7L1, LOC257152, BRSK2,
PSG2, CACNA1C, IDUA, APC, ATF7, PCYT1B, RBBP9, H2BC3, LCOR, XKR8, ZCCHC14, CTIF, INTS11, NSUN7, TRIM26, ADRA1A, LDHAL6B, B3GALT2, FETUB, RGS7, SCRN3, RPL6, ZFYVE26, THAP9, TNP2,
SHANK1, EEA1, TLX2, CPLX2, LPAL2, HECTD4, URGCP, MRPS18C, ABCC9, RAPSN, FAM13C, CCDC82, HCN4, LMO7, GRK4, MAU2, ZFR2, ADAM22, SLC13A1, BTN2A3P, PRO2012, GRM5, MPPED1, NDUFAF5, CDK5R2,
PDE7B, RPL7, GCM2, TRPC5, GPR50, URB1, KSR1, ZNF780B, ANKRD36BP2, EIF5A2, ADAM3A, FGF21, TTTY2, MIP, NEU2, NHLH2, BTG4, NCOA1, GSG1, RAB40A, INSRR, TAS2R16, ZNF205-AS1, PLAAT2, CABP1,
ZNF549, EMX1, XYLB, GRIN2B, PRAMEF12, KATNIP, CFAP410, PHF14, GAD2, P2RY6, PRODH2, ZNF343, KCNK13, KCNJ4, OPRM1, CNNM2, EDN2, CDKAL1, DPY19L1P1, OPN1SW, PSG3, TLL2, PRDM9, LY6G6E, ARSB,
VGLL3, CACNA1E, SLC6A2, AP3B2, EVI5, PHEX, ZNF471, ACOXL, OR2W1, CHRNB3, NAT8B, NYX, LINC01558, TRPC7, CRHR1, HOXA2, HES2, TEX41, LPCAT3, LOC57399, H3-4, VHL, NPY2R, H2AC15, KLRA1P,
SLC7A4, TNR, DNAH7, KCNJ9, VPS13D, B4GALNT1, SPICE1, MDM2, IL26, RAD21L1, PARD6B, PGK2, SHCBP1L, MAP3K4, ZNF81, RNF32, EPM2A, PBOV1, OTUD7B, HPS1, ATG10, SPACA1, GRIA1, TAF6L, KRT84

Down-regulated or lower (300):
ABI2, ACKR5, ACTR5, ADAM19, AFG2B, ALKBH4, ANXA2, APBB1, API5, ATXN2L, AUNIP, AURKA, BAZ2A, BCL2, BCL7C, BET1L, BFSP2, BMP10, BMP3, BNIP1, BRCA2, BRF1, BUB1, BUD31, C11orf16,
C13ORF41, C14ORF56, C1orf35, CACTIN, CCDC134, CCDC28B, CCDC85B, CCDC9, CCKAR, CCL22, CCNB2, CCNT2, CCT5, CCT8L2, CDC25B, CDC25C, CDT1, CEBPB, CHAF1A, CHERP, CIB2, CKAP5, CNOT9, COA1, COTL1,
COX10, CROCCP3, CSNK1G1, CSTF1, CTDP1, CYP2A13, DCAF15, DCTD, DDR1-DT, DDX28, DHX30, DHX34, DKFZP434A062, DMC1, DSN1, DUS2, DVL2, EDC3, EDRF1, EEF1A1, EIF5, ELL, EXOSC2, F2RL2, F2RL3,
FAAP24, FAM174C, FAM66D, FANCA, FASTKD2, FGF16, FGF23, FKBP1A, FZR1, GABRR2, GEMIN4, GEMIN7, GFRA3, GIPR, GJA8, GMEB1, GOLGA2P5, GOSR2, GPR162, GPR31, GRAP2, GTSE1, GUCA1B, HACD3, HAUS5,
HJURP, HROB, HTR1D, HTR5A, HTR6, IGLV6-57, IHH, IKZF4, INCENP, IPPK, ISG20L2, KCNK7, KDM5B, KIF18A, KIF18B, KIF20B, KIF22, KIF2C, KIR2DL1, KLK15, LIG3, LINC01565, LMAN2, LMO1, LOC100127972,
LOC100130741, LOC100131298, LOC729164, LOC80054, LYZL6, MAK, MAP2K7, MAP6D1, MBOAT7, MCMBP, MCPH1, MED8, MELK, MKI67, MKS1, MNX1, MRM3, MRPS14, MRPS34, MTA2, MTMR8, MYL10, N4BP2L2-IT2, NAA11, NAA15,
NCAPG, NCAPH, NCAPH2, NCKIPSD, NELFA, NEUROG3, NFKB2, NFX1, NKX6-1, NME1, NOP56, NOX5, NRF1, NTHL1, NUP188, NUP205, NUP54, OBSCN, ORC6, OTOR, OTUD4, P2RX2, PARP1, PCBD1, PCDHGA11,
PCIF1, PHTF2, PIGO, PIK3C2A, PKMYT1, PLK4, PNMA3, POLR2C, POM121, PRDM5, QPCTL, QSER1, RAB3D, RAD51, RAE1, RANGAP1, RCE1, RFC1, RFC2, RHO, RIF1, RNF126, RNF25, RNF31, RNF8,
RPL18, RPL19, RPL32, RPL39, RPL9, RPLP0, RPP14, RPS14, RPS15, RPS15A, RPS16, RPS19, RPS2, RPS28, RPS3A, RPSA, SAFB, SCAND2P, SCTR, SDC1, SEC23B, SEC24D, SEMA7A, SFRP5, SGTA,
SHPK, SIVA1, SIX5, SLC12A4, SLC25A14, SLC9A3, SMAD9, SMCHD1, SNRPA1, SPAG5, SPINT3, SPMAP2, SPTLC1, SQSTM1, SRCAP, SSBP1, SSR2, ST3GAL2, STIL, STK4, TAAR5, TADA2A, TARS2, TBL2, TBX6,
TFAP4, TFDP3, TIMELESS, TIMM17A, TIMM50, TLE6, TMEM208, TOMM40, TOP3A, TOP3B, TPSD1, TRAF2, TRAF3, TRAIP, TRIM25, TRMU, TSEN34, TSR1, TSSC4, TTF1, TTK, TUBGCP4, U2AF2, UBE2C, UBE3A,
UBXN7, UFSP2, UMPS, UNC45A, USP8, VAPB, WDR25, WDR55, WDR62, WDR74, XPO4, YJU2, YY2, ZFPL1, ZIC4, ZNF14, ZNF143, ZNF263, ZNF324B, ZNF335, ZNF35, ZNF45, ZNF576, ZNF671, ZNF787
